Organism: Homo sapiens
Source: Enrichr library LINCS L1000 Chem Pert
Set type: genes differentially expressed after treatment with a drug or compound
Resource: https://clue.io/

Up-regulated or higher (95):
- ADA (adenosine deaminase)
- ADD3 (adducin 3)
- AIM2 (absent in melanoma 2)
- ALOX5 (arachidonate 5-lipoxygenase)
- AOC1 (amine oxidase copper containing 1)
- AQP3 (aquaporin 3 (Gill blood group))
- ARG2 (arginase 2)
- ASRGL1 (asparaginase and isoaspartyl peptidase 1)
- ASS1 (argininosuccinate synthase 1)
- ATF3 (activating transcription factor 3)
- BLNK (B cell linker)
- BTG2 (BTG anti-proliferation factor 2)
- CCL18 (C-C motif chemokine ligand 18)
- CCN2 (cellular communication network factor 2)
- CCR2 (C-C motif chemokine receptor 2)
- CD74 (CD74 molecule)
- CD9 (CD9 molecule)
- CDC25B (cell division cycle 25B)
- CEBPD (CCAAT enhancer binding protein delta)
- CFI (complement factor I)
- CHI3L1 (chitinase 3 like 1)
- CKB (creatine kinase B)
- CLEC2B (C-type lectin domain family 2 member B)
- CNPY3 (canopy FGF signaling regulator 3)
- COL11A1 (collagen type XI alpha 1 chain)
- CRABP1 (cellular retinoic acid binding protein 1)
- CXCL14 (C-X-C motif chemokine ligand 14)
- CXCL8 (C-X-C motif chemokine ligand 8)
- DCN (decorin)
- DYRK3 (dual specificity tyrosine phosphorylation regulated kinase 3)
- EVI2A (ecotropic viral integration site 2A)
- F13A1 (coagulation factor XIII A chain)
- FGFR2 (fibroblast growth factor receptor 2)
- FZD5 (frizzled class receptor 5)
- GLS2 (glutaminase 2)
- GPM6B (glycoprotein M6B)
- GUCY1A1 (guanylate cyclase 1 soluble subunit alpha 1)
- H2AC6 (H2A clustered histone 6)
- H2BC5 (H2B clustered histone 5)
- H2BC8 (H2B clustered histone 8)
- HLA-DQA1 (major histocompatibility complex, class II, DQ alpha 1)
- HLA-DQB1 (major histocompatibility complex, class II, DQ beta 1)
- HOXD1 (homeobox D1)
- HPGD (15-hydroxyprostaglandin dehydrogenase)
- HSPA6 (heat shock protein family A (Hsp70) member 6)
- IFITM1 (interferon induced transmembrane protein 1)
- ITM2C (integral membrane protein 2C)
- LCN2 (lipocalin 2)
- LPAR6 (lysophosphatidic acid receptor 6)
- LUM (lumican)
- MAN1A1 (mannosidase alpha class 1A member 1)
- MFAP3L (microfibril associated protein 3 like)
- MIR22HG (MIR22 host gene)
- MOXD1 (monooxygenase DBH like 1)
- MS4A6A (membrane spanning 4-domains A6A)
- NCF2 (neutrophil cytosolic factor 2)
- NMU (neuromedin U)
- NNMT (nicotinamide N-methyltransferase)
- PDZK1IP1 (PDZK1 interacting protein 1)
- PELI1 (pellino E3 ubiquitin protein ligase 1)
- PERP (p53 apoptosis effector related to PMP22)
- PGGHG (protein-glucosylgalactosylhydroxylysine glucosidase)
- PLA2G2A (phospholipase A2 group IIA)
- PMAIP1 (phorbol-12-myristate-13-acetate-induced protein 1)
- RARRES2 (retinoic acid receptor responder 2)
- RGCC (regulator of cell cycle)
- RIDA (reactive intermediate imine deaminase A)
- RNASET2 (ribonuclease T2)
- S100A8 (S100 calcium binding protein A8)
- S100A9 (S100 calcium binding protein A9)
- SATB1 (SATB homeobox 1)
- SCGB1D2 (secretoglobin family 1D member 2)
- SCGB2A1 (secretoglobin family 2A member 1)
- SERPINF1 (serpin family F member 1)
- SFRP4 (secreted frizzled related protein 4)
- SH3YL1 (SH3 and SYLF domain containing 1)
- SIRT3 (sirtuin 3)
- SLC27A2 (solute carrier family 27 member 2)
- SOD2 (superoxide dismutase 2)
- SOX4 (SRY-box transcription factor 4)
- SPON1 (spondin 1)
- SPRR1A (small proline rich protein 1A)
- SPRR1B (small proline rich protein 1B)
- TBCC (tubulin folding cofactor C)
- TDO2 (tryptophan 2,3-dioxygenase)
- TMEM45A (transmembrane protein 45A)
- TNFSF10 (TNF superfamily member 10)
- TPD52 (tumor protein D52)
- TSPAN13 (tetraspanin 13)
- VAV3 (vav guanine nucleotide exchange factor 3)
- VCAN (versican)
- VNN1 (vanin 1)
- VTCN1 (V-set domain containing T cell activation inhibitor 1)
- WT1 (WT1 transcription factor)
- XIST (X inactive specific transcript)

Down-regulated or lower (46):
- ABHD2 (abhydrolase domain containing 2, acylglycerol lipase)
- AKAP12 (A-kinase anchoring protein 12)
- AKR1B10 (aldo-keto reductase family 1 member B10)
- AKR1C1 (aldo-keto reductase family 1 member C1)
- ALDH3A1 (aldehyde dehydrogenase 3 family member A1)
- ANK3 (ankyrin 3)
- ATP1B1 (ATPase Na+/K+ transporting subunit beta 1)
- CAPN6 (calpain 6)
- CBFB (core-binding factor subunit beta)
- CCND1 (cyclin D1)
- CLU (clusterin)
- COL6A3 (collagen type VI alpha 3 chain)
- COL9A3 (collagen type IX alpha 3 chain)
- CSE1L (chromosome segregation 1 like)
- DDX10 (DEAD-box helicase 10)
- DDX3Y (DEAD-box helicase 3 Y-linked)
- DMD (dystrophin)
- DTL (denticleless E3 ubiquitin protein ligase adapter)
- EIF1AY (eukaryotic translation initiation factor 1A Y-linked)
- ETV5 (ETS variant transcription factor 5)
- GATM (glycine amidinotransferase)
- GRB10 (growth factor receptor bound protein 10)
- KDM5D (lysine demethylase 5D)
- KRT7 (keratin 7)
- LAMA3 (laminin subunit alpha 3)
- MATN2 (matrilin 2)
- MCM2 (minichromosome maintenance complex component 2)
- MCM5 (minichromosome maintenance complex component 5)
- MELK (maternal embryonic leucine zipper kinase)
- MET (MET proto-oncogene, receptor tyrosine kinase)
- MYO10 (myosin X)
- NR2F2 (nuclear receptor subfamily 2 group F member 2)
- PEX11A (peroxisomal biogenesis factor 11 alpha)
- PHLDA1 (pleckstrin homology like domain family A member 1)
- PMP22 (peripheral myelin protein 22)
- POLE2 (DNA polymerase epsilon 2, accessory subunit)
- PSD3 (pleckstrin and Sec7 domain containing 3)
- RAB31 (RAB31, member RAS oncogene family)
- RHOBTB1 (Rho related BTB domain containing 1)
- SLC25A13 (solute carrier family 25 member 13)
- SNAP25 (synaptosome associated protein 25)
- STAG1 (STAG1 cohesin complex component)
- TMEM255A (transmembrane protein 255A)
- TOP2A (DNA topoisomerase II alpha)
- WWTR1 (WW domain containing transcription regulator 1)
- ZIC1 (Zic family zinc finger 1)

Gene list: LJP006 HS578T 24H-AZD-7762-0.37
